bupivacaine-5537
Homo sapiens, Harmonizome dataset CMAP Signatures of Differentially Expressed Genes for Small Molecules

Set type: small molecule perturbation
Association: gene-small molecule associations by differential expression of gene following small molecule perturbation
Measurement: gene expression by microarray

Increased expression (98):
- ADGRD2 (adhesion G protein-coupled receptor D2)
- ANKRD2 (ankyrin repeat domain 2)
- ARTN (artemin)
- ATOSB (atos homolog B)
- BAHD1 (bromo adjacent homology domain containing 1)
- BICC1 (BicC family RNA binding protein 1)
- BTD (biotinidase)
- BTF3P11 (basic transcription factor 3 pseudogene 11)
- C5AR1 (complement C5a receptor 1)
- C8A (complement C8 alpha chain)
- CCNJL (cyclin J like)
- CFLAR (CASP8 and FADD like apoptosis regulator)
- CNPY4 (canopy FGF signaling regulator 4)
- CYP17A1 (cytochrome P450 family 17 subfamily A member 1)
- DNAH17 (dynein axonemal heavy chain 17)
- DSC2 (desmocollin 2)
- DSCAM (DS cell adhesion molecule)
- DST (dystonin)
- ECHDC3 (enoyl-CoA hydratase domain containing 3)
- ELOA2 (elongin A2)
- ELOVL2 (ELOVL fatty acid elongase 2)
- ERAP1 (endoplasmic reticulum aminopeptidase 1)
- FSCN1 (fascin actin-bundling protein 1)
- GAMT (guanidinoacetate N-methyltransferase)
- GLB1L (galactosidase beta 1 like)
- GNAO1 (G protein subunit alpha o1)
- HPCAL4 (hippocalcin like 4)
- IGLV4-60 (immunoglobulin lambda variable 4-60)
- INE1 (inactivation escape 1)
- ITIH2 (inter-alpha-trypsin inhibitor heavy chain 2)
- KANK1 (KN motif and ankyrin repeat domains 1)
- KCNAB1 (potassium voltage-gated channel subfamily A regulatory beta subunit 1)
- KCND3 (potassium voltage-gated channel subfamily D member 3)
- KCNN1 (potassium calcium-activated channel subfamily N member 1)
- KIAA0930 (KIAA0930)
- KRT17 (keratin 17)
- KRT6B (keratin 6B)
- LAIR1 (leukocyte associated immunoglobulin like receptor 1)
- LAMB3 (laminin subunit beta 3)
- LEF1 (lymphoid enhancer binding factor 1)
- LIG4 (DNA ligase 4)
- MACF1 (microtubule actin crosslinking factor 1)
- MARK2 (microtubule affinity regulating kinase 2)
- MAX (MYC associated transcriptional regulator X)
- NDNF (neuron derived neurotrophic factor)
- NPPA (natriuretic peptide A)
- NPRL2 (NPR2 like, GATOR1 complex subunit)
- NR3C1 (nuclear receptor subfamily 3 group C member 1)
- NRF1 (nuclear respiratory factor 1)
- PAIP2B (poly(A) binding protein interacting protein 2B)
- PAWR (pro-apoptotic WT1 regulator)
- PBX2 (PBX homeobox 2)
- PDE6C (phosphodiesterase 6C)
- PI4K2A (phosphatidylinositol 4-kinase type 2 alpha)
- PLA2G4C (phospholipase A2 group IVC)
- PLCB1 (phospholipase C beta 1)
- POLG (DNA polymerase gamma, catalytic subunit)
- POU4F2 (POU class 4 homeobox 2)
- PRB1 (proline rich protein BstNI subfamily 1)
- PRKCH (protein kinase C eta)
- PSG9 (pregnancy specific beta-1-glycoprotein 9)
- QPCTL (glutaminyl-peptide cyclotransferase like)
- QTMAN (queuosine-tRNA mannosyltransferase)
- RAB11B (RAB11B, member RAS oncogene family)
- RABEP1 (rabaptin, RAB GTPase binding effector protein 1)
- RHBG (Rh family B glycoprotein)
- RIMS2 (regulating synaptic membrane exocytosis 2)
- RNF5 (ring finger protein 5)
- RUFY3 (RUN and FYVE domain containing 3)
- S100A9 (S100 calcium binding protein A9)
- SCAPER (S-phase cyclin A associated protein in the ER)
- SCNN1A (sodium channel epithelial 1 subunit alpha)
- SELPLG (selectin P ligand)
- SGSM3 (small G protein signaling modulator 3)
- SIGLEC6 (sialic acid binding Ig like lectin 6)
- SIRT5 (sirtuin 5)
- SLC13A4 (solute carrier family 13 member 4)
- SLC1A4 (solute carrier family 1 member 4)
- SLC35C1 (solute carrier family 35 member C1)
- SLC43A3 (solute carrier family 43 member 3)
- SPTLC2 (serine palmitoyltransferase long chain base subunit 2)
- SYBU (syntabulin)
- SYDE1 (synapse defective Rho GTPase activating protein 1)
- TBXA2R (thromboxane A2 receptor)
- TGM2 (transglutaminase 2)
- TLE2 (TLE family member 2, transcriptional corepressor)
- TMCC2 (transmembrane and coiled-coil domain family 2)
- TMEM63A (transmembrane protein 63A)
- TTC38 (tetratricopeptide repeat domain 38)
- USP22 (ubiquitin specific peptidase 22)
- UTRN (utrophin)
- VAC14 (VAC14 component of PIKFYVE complex)
- VARS1 (valyl-tRNA synthetase 1)
- VEGFA (vascular endothelial growth factor A)
- ZC3H7B (zinc finger CCCH-type containing 7B)
- ZMIZ2 (zinc finger MIZ-type containing 2)
- ZNF24 (zinc finger protein 24)
- ZNF821 (zinc finger protein 821)

Decreased expression (98):
TPST2, MTRF1, RNF2, PGBD5, NUBPL, BCL9, CHMP1A, ZNF394, NLRX1, PRRG1, RFX7, DPF2, CCNL2, ZNF696, B4GALT2, BIN3, GNL1, MPI, CEBPA, MICOS10P1, ERN2, SUZ12P1, SOX12, SND1, RFNG,
DDX54, ITPKB, VPS33A, NOCT, CLK2, CCS, MYL5, BIK, ATG7, PKN1, IRAK4, PCSK7, CD83, P2RX5, RNF43, BBOF1, MBTD1, H2BC4, POLD1, CHKB, PPT2, RPUSD2, TRIM66, PLEKHJ1, FLRT3,
PCNX4, KAT2A, NKAIN1, LINC00115, ABCA5, SEMA4A, VGF, ACOT8, NFE2L3, H4C4, PREX2, SEC22A, GCNT1, WDR62, LRP5, H3C8, SCD5, ZXDC, XPNPEP3, ADGRE5, ONECUT2, WDR19, EHHADH, DUSP2, HDAC4,
SGK1, SEC61A2, ATP13A2, TRMT2A, TNNT1, HMG20A, ZBED1, FMO4, CTC1, MAP1S, RAB4B, RAC3, PLEKHM2, ZDHHC11, CLUHP3, INF2, FGGY, SH2D4A, CHML, ACAD10, DENND4A, AIDA, LAMA3
